# CPC006 LOVO 6H-pac 1-10.0

Organism: Homo sapiens
Source: Enrichr library LINCS L1000 Chem Pert
Set type: genes differentially expressed after treatment with a drug or compound
Resource: https://clue.io/

Up-regulated or higher (75):
TLCD3A ABHD2 HAVCR1 ABCA6 BIRC2 NKAPD1 RAP1GAP CDC40 NPHP4 EAF2 ABCA4 ATP6V1E1 HLF AHNAK CETN1 C6orf62 EXTL1 RPAIN GFAP KIF5B HLTF RRN3 AOX1 CDKN2D IFNA2
CHN2 AP3S2 ZNF443 ADH5 PPP1CC DPT KCNJ12 CASP10 CCDC25 ITGBL1 CAV2 ARID1A CHRNA3 RETREG2 CORT LHX2 IGLV6-57 ABCA5 EHD1 COPZ2 APC2 FAIM AP1M2 ZNF783 NUP188
GHR CDC42EP1 BMP7 APOOL PLS1 TERF2IP IDUA EPS8L2 CNOT6 GAPDH IL13RA1 ZNHIT2 C19orf53 AIRIM HEMK1 USP14 FLJ42627 HEBP1 INE1 ALDH3B1 GRN BBX DNASE2 GTF2H3 RNF24

Down-regulated or lower (49):
- ABL1 (ABL proto-oncogene 1, non-receptor tyrosine kinase)
- AFM (afamin)
- AGXT (alanine--glyoxylate aminotransferase)
- AJAP1 (adherens junctions associated protein 1)
- ALPG (alkaline phosphatase, germ cell)
- AP1S2 (adaptor related protein complex 1 subunit sigma 2)
- APOE (apolipoprotein E)
- APOF (apolipoprotein F)
- ARHGAP33 (Rho GTPase activating protein 33)
- ARHGDIB (Rho GDP dissociation inhibitor beta)
- BABAM2 (BRISC and BRCA1 A complex member 2)
- BAD (BCL2 associated agonist of cell death)
- BEX4 (brain expressed X-linked 4)
- C2CD2 (C2 calcium dependent domain containing 2)
- CAPNS1 (calpain small subunit 1)
- CCDC59 (coiled-coil domain containing 59)
- CD7 (CD7 molecule)
- CDKN1C (cyclin dependent kinase inhibitor 1C)
- CFAP45 (cilia and flagella associated protein 45)
- CLCNKB (chloride voltage-gated channel Kb)
- CLTB (clathrin light chain B)
- COG7 (component of oligomeric golgi complex 7)
- DAXX (death domain associated protein)
- DBR1 (debranching RNA lariats 1)
- EGFR (epidermal growth factor receptor)
- ESRRA (estrogen related receptor alpha)
- F9 (coagulation factor IX)
- FAM120A (family with sequence similarity 120 member A)
- FBXO9 (F-box protein 9)
- GATA2 (GATA binding protein 2)
- GPR25 (G protein-coupled receptor 25)
- HBB (hemoglobin subunit beta)
- HINT1 (histidine triad nucleotide binding protein 1)
- HUS1 (HUS1 checkpoint clamp component)
- IARS2 (isoleucyl-tRNA synthetase 2, mitochondrial)
- LMX1B (LIM homeobox transcription factor 1 beta)
- LSR (lipolysis stimulated lipoprotein receptor)
- METRN (meteorin, glial cell differentiation regulator)
- MLEC (malectin)
- MTERF3 (mitochondrial transcription termination factor 3)
- MYBL2 (MYB proto-oncogene like 2)
- NSUN6 (NOP2/Sun RNA methyltransferase 6)
- OXCT1 (3-oxoacid CoA-transferase 1)
- PCLAF (PCNA clamp associated factor)
- TBC1D13 (TBC1 domain family member 13)
- ZNF821 (zinc finger protein 821)
- ZNF83 (zinc finger protein 83)
- ZNF862 (zinc finger protein 862)
- ZZEF1 (zinc finger ZZ-type and EF-hand domain containing 1)
